Organism: Homo sapiens
Source: Enrichr library LINCS L1000 Chem Pert
Set type: genes differentially expressed after treatment with a drug or compound
Resource: https://clue.io/

Up-regulated or higher (19):
ADAMTS1, CHAC1, CXCL1, CXCL8, DDX3Y, EFNB2, EIF1AY, FEZ2, GNAS, GSTP1, HDGFL3, MAGED1, NQO1, PLAGL1, POLG2, PSIP1, RAB31, TFF1, TLE4

Down-regulated or lower (50):
- KRT23 (keratin 23)
- PON3 (paraoxonase 3)
- F5 (coagulation factor V)
- CRABP2 (cellular retinoic acid binding protein 2)
- NRN1 (neuritin 1)
- ANXA1 (annexin A1)
- SERPINA1 (serpin family A member 1)
- ALDH5A1 (aldehyde dehydrogenase 5 family member A1)
- TBL1XR1 (TBL1X/Y related 1)
- SERINC5 (serine incorporator 5)
- BDH1 (3-hydroxybutyrate dehydrogenase 1)
- SLC1A1 (solute carrier family 1 member 1)
- NTRK2 (neurotrophic receptor tyrosine kinase 2)
- XIST (X inactive specific transcript)
- ERAP2 (endoplasmic reticulum aminopeptidase 2)
- SCGB2A2 (secretoglobin family 2A member 2)
- CP (ceruloplasmin)
- CHI3L1 (chitinase 3 like 1)
- EIF2S3 (eukaryotic translation initiation factor 2 subunit gamma)
- SORBS2 (sorbin and SH3 domain containing 2)
- AQP3 (aquaporin 3 (Gill blood group))
- TMPRSS3 (transmembrane serine protease 3)
- SPP1 (secreted phosphoprotein 1)
- HSD11B1 (hydroxysteroid 11-beta dehydrogenase 1)
- SCGB1D2 (secretoglobin family 1D member 2)
- KRT1 (keratin 1)
- SCD (stearoyl-CoA desaturase)
- NDRG1 (N-myc downstream regulated 1)
- SLC1A3 (solute carrier family 1 member 3)
- PSMB8 (proteasome 20S subunit beta 8)
- RGCC (regulator of cell cycle)
- ACSM3 (acyl-CoA synthetase medium chain family member 3)
- ARNT2 (aryl hydrocarbon receptor nuclear translocator 2)
- ABLIM1 (actin binding LIM protein 1)
- CAV1 (caveolin 1)
- DMD (dystrophin)
- NELL2 (neural EGFL like 2)
- TDO2 (tryptophan 2,3-dioxygenase)
- RGS10 (regulator of G protein signaling 10)
- S100A8 (S100 calcium binding protein A8)
- MYBPC1 (myosin binding protein C1)
- SLC39A8 (solute carrier family 39 member 8)
- TMEM45A (transmembrane protein 45A)
- AZGP1 (alpha-2-glycoprotein 1, zinc-binding)
- TF (transferrin)
- DPP4 (dipeptidyl peptidase 4)
- ANPEP (alanyl aminopeptidase, membrane)
- COL11A1 (collagen type XI alpha 1 chain)
- HSD17B6 (hydroxysteroid 17-beta dehydrogenase 6)
- SLC27A2 (solute carrier family 27 member 2)

Set: LJP009 HEPG2 24H-XMD-892-3.33
